Gene set: BRD4 druginhibition mouse GSE50865 sample 1986
Species: Mus musculus
Database: Enrichr library Gene Perturbations from GEO
Study: GSE50865
Set type: genes differentially expressed after knockdown, knockout, mutation or overexpression of the named gene
Resource: http://www.ncbi.nlm.nih.gov/geo/

Up-regulated or higher (298):
Abracl, Acadl, Acadm, Acadvl, Acot10, Acot7, Acot9, Actg1, Actn4, Adam9, Akr1b1, Amfr, Amotl2, Anapc5, Ankrd13a, Anxa2, Ap3s1, Arl3, Arpc3, Asns, Atf4, Atp1b3, Atp5f1a, Atp5mk, Atp5pb,
Atp6ap2, Atp6v0c, Atp6v0d1, Atp6v0e, Atp6v1c1, Atp6v1f, Atraid, Bag1, Basp1, BC005537, Bex3, Bnip3l, Brd2, Bsg, Btg1, Bud31, Calm1, Calm2, Capza1, Carhsp1, Ccm2, Ccn1, Ccni, Cd164, Cd81,
Cetn2, Cfl1, Chac1, Chchd2, Chrac1, Ciao2b, Clic4, Cnih1, Cnn3, Commd3, Cox4i1, Cox5a, Cox7a2, Coxfa4, Cpne1, Cse1l, Ctbp1, Ctnna1, Cyb5r1, Ddit3, Ddrgk1, Degs1, Dennd5a, Dhx15, Dap3,
Dnajb1, Dusp1, Dusp4, Dynll2, Dynlt1a, Edf1, Eef2, Efnb2, Egr1, Eif1, Eif3c, Eif4ebp1, Elob, Emc2, Etfa, Etfb, Ezr, Fdx1, Fh1, Fkbp3, Fnbp1l, Fnta, Fstl1, Ftl1, Fus,
Gabarap, Gadd45a, Gclc, Ghitm, Glmp, Glud1, Cycs, Gm13363, Gm3150, Gm5526, Gm6756, Gm6788, Gm8203, Gnai2, Gns, Gpx4, Grn, Grpel1, Gsn, Gsto1, Gtf2a2, H1f0, H1f2, H2-D1, H2-K1,
H2-L, H2az2, H2bc13, H2bc4, H3f3a, H3f3b, H3f5, Hagh, Hexb, Higd2a, Hmgn1, Hmgn2-ps1, Hmgn5, Hmox1, Hnrnpa2b1, Hnrnph1, Hprt1, Hsbp1, Hsp90aa1, Id1, Ier2, Ier5, Ifrd1, Igfbp6, Ist1,
Jpt1, Jund, Kpna2, Lamp1, Laptm4a, Lasp1, LOC100503721, LOC100504949, Malat1, Map1lc3b, MARC2, Mela, Micos10, Mknk2, Mpc1, Mpnd, Mt1, Mt2, Mtch1, Mthfd2, Myl12b, Myl6, Naxe, Ndfip1, Ndufa12,
Ndufa7, Ndufb10, Ndufb9, Ndufc1, Ndufv2, Ndufv3, Neat1, Nherf1, Nipsnap3b, Nop10, Nop56, Nptn, Nt5dc2, Oaz1, Oaz1-ps, Odc1, Oser1, Pcbd2, Pcna, Pcyox1, Pdpn, Pebp1, Pgls, Pgrmc1, Phgdh,
Plk2, Pnp, Pole4, Polr1d, Polr2l, Prdx1, Prnp, Prr13, Psat1, Psma4, Psma7, Psmb4, Psmd8, Psph, Rabggtb, Rars1, Rbbp4, Rhoa, Rhob, Rnaset2b, Rnf115, Rnf149, Romo1, Rpa1, Rpl13a,
Rpl22l1, Rps20, Rras2, Rrm2, S100a10, S100a11, Sap18b, Saraf, Sars1, Sat1, Scpep1, Sdcbp, Sdf2, Sem1, Serpinb6a, Sertad1, Slbp, Slc25a4, Slc3a2, Slc7a5, Smc4, Smdt1, Smim14, Snap47, Snhg3,
Snhg8, Snx5, Snx7, Sod1, Sod2, Sptan1, Sqstm1, Srp14, Ssna1, Stmn1, Stub1, Swi5, Taf10, Taf13, Taldo1, Tars3, Tax1bp3, Tbca, Timp2, Tm2d2, Tmem123, Tmem14c, Tmem181c-ps, Tmem192, Tmem50a,
Tmsb10, Tmsb4x, Tmx2, Tnfrsf12a, Trappc2l, Tspan31, Tuba1a, Twf2, Twist2, Txn1, Txnip, Ubb-ps, Ube2a, Uqcr11, Vasn, Vbp1, Vcl, Vdac3, Vim, Vps35, Washc5, Wsb1, Ywhaq

Down-regulated or lower (302):
Eid1, Pdgfra, Gas1, Mcm4, Ostc, Maged1, Glipr1, Ufc1, Ly6c1, Set, Tnc, Lgals3, Slc25a24, Lpar1, Magt1, Gar1, Brinp3, Tpm4, Mcm5, Ugt1a10, Eno1b, Ccl7, Gpnmb, Gorasp2, Lrrc59,
Snx9, Thbd, Snrpe, Laptm4b, Grem1, Col3a1, B130021B11Rik, Uba52, BC094435, Ccnb2, Gm16374, Mbtps2, Cyp51, Dcn, Fkbp1a, Aprt, Anxa1, Atp5f1e, Emp1, Ifit2, Mcm3, Timp1, Mgp, Ifih1, Spcs3,
Mcm2, Tm4sf1, Thy1, Hnrnpa0, Pkig, Banf1, Tk1, Nefm, Rpl17, Casp1, Rpl38, Rpl39-ps1, Spcs2, Crabp1, Errfi1, Rplp1, Tpi1, Ppib, Cldn12, Klra18, Cavin2, Spp1, Ifitm3, Ruvbl1, Thbs1,
Arhgdib, Akr1b8, Tpt1, Rpl34, Cbfb, Pfn2, Hcfc1r1, Dazap2, Tspan4, Prkg2, Rpl23a, Lclat1, Arxes2, Pdia6, Gm12191, Rcn3, Casp4, Tceal9, Timm8a1, Tmed3, Ccdc142, Hspd1, Gm13430, GM19420, Ndufa9,
Rpl27a, Myadm, Pabpn1, Ndufs8, Rps11, Hsp90b1, Il1rl1, Rbms1, Psmb10, Pcolce, Eef1g, Nhp2, Gm10335, Gm8225, Col6a2, Scd1, Atf1, Rbpj, Ccl5, Pdgfc, Esm1, Gm10709, Rftn1, Rps27a, Acsl5,
Chchd1, Fkbp9, Adm, Tshz1, Rpl26, Steap1, Gm5643, Rasa1, D17H6S56E-5, Oaf, Mrto4, Tcim, Ube2e3, Dok1, Hnrnpul1, Lgalsl, Tpm1, Gm9790, Rps23, Anxa5, Tmem176b, Rnf26, E430024C06RIK, Rrs1, Eif5a,
Bgn, Rpl11, Srm, Prps1, Sec61g, Fam98b, Casp12, Arl6ip5, Crtap, Clpp, Socs5, Suclg2, Psmc3, Bnip3, Gpx8, Mdk, Serpinh1, Pcbp1, Rps3a1, Ifit1, Cav2, Slc5a3, Emp3, Lsm5, Galk1,
Anp32b, Rexo2, Col1a2, Pla2g7, Rps6-ps4, Psmb7, Naf1, Ly6a, Cdk2ap1, Bhlhb9, Gvin1, Nup37, LOC100503055, Sec61b, S100a4, Mcts1, Ifi202b, Gm12508, Ndufa13, Mmp2, Hmga2, Ccna2, Pclaf, Bccip, Ptgr3,
Rpl27, H2ac23, Mki67, Eef1a1, Mlkl, Eps8, Gstp1, Nudcd2, Selenok, Rps2, Ugdh, Calr, P4hb, Rps28, Pdlim2, Ly6e, Man2a1, Hmgcs1, Clmp, Rpl36al, Col6a1, Snhg6, Pbk, Kdelr1, Mrps6,
Alyref2, Fdps, Manf, Ccnd1, Rpn1, Serpinf1, Ccl2, Tgfbi, Col6a3, Sox2, Chac2, Rpl7a, Hdgf, Isg15, Dap, Ereg, Ube2e1, Polr2m, C1qbp, Gask1b, Morf4l2, Tmem176a, Rps14, 2310022B05Rik, C78339,
Emg1, Inmt, Lgals1, Dkk2, Rpl24, Loxl3, Bmi1, Selenoh, Mrpl18, Ldha, Fgf7, Fau, Rpl14, Cdt1, Rpl6, Cxcl12, Rbp1, Ero1a, Hacd1, Dkc1, Cxcl10, Rpl31-ps12, Slc35b1, Ank, Gja1,
GM3601, Naa10, Nudt3, Cst3, Fabp5, Jpt2, Rpl22, GM19558, Rps25, Cyb5a, Sh3bgrl3, Ssr3, Ifitm2, Ube2c, Cav1, Idi1, Tcp1, Lsm7, Sparc, Cdh11, Nnmt, Emilin2, Gm2710, Snrnp40, Ifi211,
Prmt1, Gstm5
